CPC005 HCC515 6H-wortmannin-10.0
Homo sapiens, Enrichr library LINCS L1000 Chem Pert

Set type: genes differentially expressed after treatment with a drug or compound
Resource: https://clue.io/

Up-regulated or higher (42):
MYCBP2, NTRK2, C2orf72, KLHL9, ASRGL1, ATF2, BTN2A1, NPHP4, CRYGB, DCAF6, ST8SIA3, ARHGAP12, GNAI2, OR10J1, COA1, BTF3P11, LDB1, CD3E, FSD1, CFH, GNAQ, CACTIN, CBLL1, C2orf68, SMC1A,
CD4, KANSL1L, AAGAB, CAPN10, KLC2, SLC27A3, POLD4, C6orf120, ALDOC, C2CD5, HUS1, PSORS1C2, CGREF1, TRIM13, ACSF2, CLEC4A, PTK2B

Down-regulated or lower (52):
CLN5, ZNF79, ZSCAN16, ATXN7L1, CATSPERG, GFRA2, SLC1A4, TIMM9, ZNF783, SH3BP5, ZSCAN12, ZNF821, ZNHIT6, ATP2B1, AK2, ARID4A, ZYX, AKR1B1, ADAM17, KLHL21, HCG4B, ATF7IP, DSCC1, HTR3A, ABCA5,
CAV1, TBPL1, ZNF787, DNAI2, ANKRA2, CYLD, EGFL6, ALAD, ASCC3, IGFBP1, SMYD3, GHITM, AGFG2, ZNHIT2, KBTBD2, ZNHIT3, CALM1, NOP14-AS1, ATXN2L, ASMT, ASPH, CREBBP, FOXG1, DOP1A, LPGAT1,
COL11A1, AURKA
